Gene set: LJP009 HCC515 24H-GSK-1059615-3.33
Species: Homo sapiens
Database: Enrichr library LINCS L1000 Chem Pert
Set type: genes differentially expressed after treatment with a drug or compound
Resource: https://clue.io/

Up-regulated or higher (63):
AAMDC, ADGRL1, AHNAK, ASMTL, ATP2B1, BASP1, CALD1, CAMLG, CARS1, CCN2, CCND1, CDH2, COL11A1, COL1A1, COL1A2, COL3A1, COL4A1, COL5A1, COL5A2, CTDSP2, DDB2, DPP4, DUSP10, EAPP, ERBB2,
FGG, FN1, FOXO4, GATA3, H1-0, HMG20B, HMOX1, HNMT, HSD17B11, HTATIP2, IFITM1, KDELR3, MAN2A1, MARCHF8, NAV2, NR3C1, OSBPL10, PIEZO2, POLD4, POLR1D, POSTN, PYCR1, SEZ6L2, SH3BP4, SHC1,
SIDT2, SLC7A11, ST6GAL1, SYT1, TBC1D16, TGFB1I1, THBS1, TOX3, TPM1, TPP1, TRIM22, TSC22D3, XYLT1

Down-regulated or lower (78):
ACAT2, AGPAT5, ASS1, ATAD2, ATP1B1, ATP1B3, CA2, CCL2, CHIC2, COL9A3, CXCL1, DNM1L, DTL, EIF4A1, FABP5, GALE, GALNT3, GEM, GINS1, GINS2, GPI, GPM6B, GPRC5A, HELLS, HILPDA,
HPRT1, HSPA2, IGFBP3, IGFBP6, IGKC, IGL, IL13RA2, IL1RN, INAVA, JCHAIN, KRT13, KRT15, KRT16, KRT17, KRT5, KRT6B, LRP8, MBP, MCM6, MCM7, ME2, MRPL12, MRTO4, NRIP1, PCNA,
PDGFRA, PDLIM1, PHLDA1, PI3, PLAUR, PLPP3, PNP, POLE2, PRKAR2B, PRPF4, PTGDS, RGS2, RPS6KA1, RRAGD, S100A7, S100A8, S100A9, S100P, SCRG1, SLC16A3, SLCO4A1, SOD2, SYCP2, SYNM, TARBP1,
TFRC, TMEM109, USP1
